# Apoptotic Exosome-Like Signaling Nf-Κb GSE141731 1

Organism: Homo sapiens
Source: Enrichr library RNAseq Automatic GEO Signatures Human
Set type: genes differentially expressed between conditions of a GEO RNA-seq study

Up-regulated or higher (250):
UBE2Q2P1, RP11-1070B7.1, ACTL10, RPUSD1, GTF3C5, CCDC74B, FBXL19, PTPN22, ABCB8, TFF3, RP11-421N8.1, SLX9, ADGRF5P1, CACTIN, RPS2P46, CCDC61, MED24, TTLL3, AC145212.2, RNASE4, IKBKGP1, ZNF133, RP11-613M10.8, UBE2F-SCLY, ADGRB2,
AL365273.1, CFAP46, CTXN1, SULT1A4, RP4-583P15.15, GGT1, PMS2P7, DHX58, DAW1, OSBPL5, ARHGEF35, RPL21P75, RP11-73M18.2, BANP, TMEM79, LOC102724560, AGMAT, PEDS1-UBE2V1, SMIM10L2A, GBGT1, EME2, SMN1, C1QTNF3-AMACR, ZNF385D, PPP2R2C,
NPIPA7, TRIT1, CTD-2132N18.3, PRX, TBC1D3K, RUMY3, RP11-321N4.5, VPS72, DNAJC25-GNG10, KCNB1, KIAA1958, RNLS, DDX31, CHRNB1, BCL9, CA12, TICAM2, LRRC37A6P, ALAD, SESN1, SLC2A9, APBB1, AJUBA, IFI27, UNC93B1,
RP11-134F2.8, KMT5C, ZNF7, RP11-514P8.6, RP11-598P20.5, IQCK, ZNF575, CHRFAM7A, ATG4D, VIT, CCM2, MASTL, CACNG7, RP1-152L7.5, ZNG1F, EEF1A2, EIF4EBP3, CRTC2, HYAL1, ADM5, METTL1, STK36, RP11-977G19.10, DEPDC4, GPSM3,
SP110, TSPAN10, OR7E38P, SIRT4, CTD-2550O8.5, CISD3, FSD1, DNAAF4, RP4-777O23.3, FHOD1, RGPD5, HCLS1, REEP2, NUTM2G, MSH5-SAPCD1, CTC-432M15.3, CIART, NEFH, SETD1A, A1BG, TRAPPC14, CDKL2, GTF2H2C, CEND1, CCDC28A-AS1,
ACMSD, RFLNA, PCDHGA7, PSENEN, THBS2, GIN1, HOXA4, NYAP1, ZNF487, LANCL2, PAIP2B, BEND6, AL513122.1, UBE2C, NDUFC2-KCTD14, ZNF804A, ALOX12, HAAO, CRADD, HSD17B8, TLCD4, TTC33, ABHD16B, ADTRP, CXCR6,
PITPNM3, BMP8B, POLR2J, LRRC56, IRF9, PFN1P8, TESK1, CH17-431G21.1, LIME1, CTD-2135J3.4, LYNX1, WASHC1, SPDYE2, CDHR2, KCNN1, ACSBG1, CDKN2D, DOK1, ZSCAN32, CTC-429P9.4, LBHD1, SPA17, NPL, SNCB, RBM42,
MEN1, ZBTB45P2, AL031664.1, OXLD1, ALX1, ZBTB9, NXT2, SNX10, TCAF1P1, AGFG2, LCMT2, RP11-347C12.1, SLC17A7, RUNDC1, ZNF641, AC024592.12, EIF5A2, TRPV2, PRKAG1, AC027682.1, MAP7D2, APBA3, MAP7, FKBPL, MYLK4,
TM7SF2, EIF3CL, CTD-2369P2.10, GNB3, PLGLB1, CNOT3, FNDC4, B9D1, CDH12P2, BAIAP2, FBXO27, SH2B1, NUDT16L1, APOE, THAP8, RTEL1-TNFRSF6B, IL16, SPECC1L-ADORA2A, PSMC1P1, LRFN3, SLC25A38, NTSR1, RP11-777B9.5, BCL2L2-PABPN1, ZNF555,
EHBP1L1, RP11-468E2.4, VAMP2, TVP23A, GPANK1, CASP9, AC138517.6, SPOCD1, FXYD2, DHPS, UBTD1, OAZ3, SLC39A3, CEL, FAM86B1, FDX2, RP11-1280N14.3, ZNF287, DLK2, TNK1, INA, ST20-MTHFS, SECTM1, CFP, ZNF511-PRAP1

Down-regulated or lower (250):
AC006011.4, AC006486.9, AC009120.3, AC009950.1, AC068279.3, AC108938.5, ACTG1P10, AGAP1, AGER, AL022067.1, AL358113.1, AMER1, ANKHD1-EIF4EBP3, ANKRD20A2P, ANKRD20A5P, ANXA2P2, AOC2, AP000936.1, ARPC4-TTLL3, ATF3, ATP6V1G2-DDX39B, BCAN, BEND3, BLOC1S5-TXNDC5, BLTP1,
BNIP3P17, BRAF, BTBD3, C1orf52, CAMK1D, CCBE1, CCL28, CD47, CEACAM21, CEMP1, CFAP74, CH17-258A22.4, CH17-264B6.3, CH507-42P11.8, CLCN5, CNIH3, CNTD1, COL1A1, COL28A1, CORO7-PAM16, CREB3L2, CSPP1, CTC-360G5.8, CTC-554D6.1, CTD-3138B18.4,
CXCL5, CXCL6, CYRIA, DAPK2, DBIL5P, DGKD, DIO2, DOC2A, DPY19L2P4, DST, DTX4, EEF1A1P11, EEF1A1P4, EEF1A1P5, EEF1A1P6, EFNA1, EIF4A1P2, EIF4EP2, ENKD1, EP400P1, FAM156A, FBXO2, FCHO1, FILIP1, FNIP2,
FSD1L, FTH1P23, GAL, GAPDHP1, GCSHP5, GOLGA6L10, GOLGA8R, GRAMD4P3, GS1-114I9.3, GSG1, GTF2H2C_2, GUSBP5, H2AC19, HAS3, HBEGF, HCAR1, HERC5, HMGA1P8, HMGB1P5, HOMER2, HOOK2, HOOK3, HOXB5, HSPE1-MOB4, IBA57,
IFIT2, IGF1, IGFBP3, IMPG1, IRAK2, ITPRIP, KCTD18, KLHL33, KMT2C, LIF, LILRB4, LMNTD2, LNPEP, LRIG2, LRRC1, LRRC46, MAB21L3, MAPT, MARK1, MROH7, MRPS17P1, MTCO1P2, MTPAP, MTRNR2L6, MYL12BP1,
MYOZ3, NACA3P, NBPF10, NKIRAS1, NOCT, NPFFR1, NPIPA3, NT5C3A, NTAN1P2, NUDT16L2P, OPRL1, PCDHGA11, PCDHGB1, PCDHGB3, PDGFA, PEX11G, PHC3, PIH1D2, PIP4K2C, PJVK, PLCE1, PLEKHG1, PLXNC1, POMC, POMK,
PRICKLE2, PRKCZ, PRSS2, RAB20, RAB4B-EGLN2, RAPGEF5, RNMT, RP1-130H16.18, RP11-1012A1.4, RP11-15J10.1, RP11-174O3.3, RP11-231C14.4, RP11-234B24.6, RP11-244H3.4, RP11-290H9.2, RP11-315D16.2, RP11-345J4.3, RP11-371A22.1, RP11-408P14.1, RP11-411B6.6, RP11-463D19.2, RP11-466H18.1, RP11-468E2.2, RP11-490H24.5, RP11-49K24.6,
RP11-632C17__A.1, RP11-77K12.1, RP11-849F2.7, RP11-864N7.2, RP11-903H12.5, RP5-850E9.3, RP5-864K19.6, RPL39P3, RPS10-NUDT3, RPS29, RPS3AP6, RRP1, RSAD2, RTN4IP1, SAG, SCAI, SELE, SELENOK, SERBP1P5, SETX, SFT2D2, SH3PXD2A, SHLD1, SIX1, SIX4,
SLC18B1, SLC4A1, SLC5A3, SLC60A2, SLC6A16, SLCO2A1, SMG1P4, SNAI1, SNURF, SOCS2, SPDYA, SPINK5, SPRY4, SRGAP1, SRGAP2D, SRP9P1, STARD5, STX16-NPEPL1, SYT12, TBC1D12, TCEA1P2, TFAP4, TIMM8A, TMCC3, TMSB4XP4,
TMSB4XP6, TNFAIP3, TNFSF15, TSSK3, UBE2SP2, UGT1A1, UTP25, WASH6P, WDR31, XKR9, XXBAC-BPG246D15.9, ZBP1, ZBTB11, ZBTB16, ZBTB45P1, ZFP57, ZKSCAN2, ZNF182, ZNF264, ZNF423, ZNF439, ZNF445, ZNF670, ZNF682, ZNF853

Study: GSE141731
